# Arx KO mouse GSE12609 sample 27

Organism: Mus musculus
Source: Enrichr library Gene Perturbations from GEO
Set type: genes differentially expressed after knockdown, knockout, mutation or overexpression of the named gene
Resource: http://www.ncbi.nlm.nih.gov/geo/

Up-regulated or higher (251):
2410004B18Rik, Abat, Dcc, Actb, Hap1, Arf1, Arx, Arxes1, Arxes2, Atp5f1b, Atp5f1e, Atp5mc3, Atp5pf, Atp6v0c, Atp6v0e2, Atp6v1f, B230214O09Rik, B830032F12, Bex1, Bex2, Bex3, Bhlhb9, Bhlhe22, Blcap, Cadps2,
Calb1, Calm2, Celf4, Chchd2, Chmp4b, Copg2os2, Copz1, Cox4i1, Cox5a, Cox5b, Cox6b1, Coxfa4, Cpe, Csrp2, Ctbp2, D430019H16Rik, Dbi, Dlx1, Dlx1as, Dlx2, Dlx6os1, Dlx6os2, Dner, Dusp26, Dynll2,
Dynlrb1, Dynlt1a, Eef1a1, Eif3f, Eif4a2, Enc1, Erh, Etv1, Fabp7, Fam32a, Fem1b, Fgf13, Fhl1, Fth1, Ftl2-ps, Fxyd6, Fzd1, Gabarapl2, Gap43, Gbx2, Glod4, Gm10269, Gm12481, Gm13430, Gm13889,
Gm5805, Gm6402, Gm8203, Gng10, Gng3, Gpm6a, Gpr85, Gprasp1, Gprasp2, Gsdme, Gstm5, Gstp1, Gucy1b1, H2ac23, H2bc27, H3f3a, Hacd3, Hbb-b1, Hint1, Hmgn2-ps1, Hsbp1, Hspa8, Khdrbs2, Kitl, Klhl23,
Laptm4a, Lhx6, Lmnb1, Lmo1, Lmo3, Lmo4, LOC100044627, LOC552873, Lsm4, Lxn, Ly6h, Maged1, Magel2, Map1lc3b, Map2, Ebf3, Mbip, Mest, Minar2, Mllt11, Mmd, Myl6, Naca, Nap1l5, Ndfip1,
Ndn, Ndufa3, Ndufa8, Ndufb11, Ndufb6, Ndufc2, Ndufv3, Negr1, Nnat, Nrp1, Nsfl1c, Nts, Oaz1-ps, Pbx3, Pcdh17, Pcdh19, Pcyt1b, Pdcd5, Pfdn6, Pgrmc1, Phlda1, Phyhipl, Pkia, Plcxd3, Pnma8a,
Ppp2r1a, Prdx2, Prkar1a, Prkar2b, Prmt1, Prmt2, Prnp, Psma2, Psmb4, Psmb6, Psmb7, Psmd8, Pxylp1, Rab8b, Rapgef2, Rasgef1b, Rbp1, Reep1, Rnf227, Rpl10, Rpl13a, Rpl15, Rpl18a, Rpl27a, Rpl32,
Rpl4, Rpl6, Rpl7a, Rpl9, Rprm, Rps2, Rps23, Rps25, Rps27a, Rps29, Rps3a1, Rps5, Rps7, Rps9, Rsrp1, Rtl8c, Rtn1, Saraf, Scamp1, Scarb2, Scg5, Scrn1, Sdhb, Selenok, Serinc1,
Slc25a3, Slc25a4, Smarcd3, Smarce1, Smim48, Snap25, Snap47, Snrpn, Snx17, Sox2, Sox6, Srp14, Srsf5, Sst, Stmn2, Stmn3, Stmn4, Stx7, Sub1, Sumo2, Taf9, Tbca, Tbcb, Tceal9, Tcf4,
Tle1, Tle4, Tma7, Tmem130, Tmem223, Tmx4, Tox3, Tpt1, Trib2, Tsc22d1, Tspan13, Tspan6, Tspyl4, Tuba1a, Tuba1b, Tubb2a, Tubb2a-ps2, U2af1, Ubb-ps, Ube2s, Vps28, Vti1b, Xlr3b, Zcchc12, Zdbf2,
Zic1

Down-regulated or lower (349):
2610319H10Rik, 2810037O22Rik, 2900092D14Rik, 3110039M20Rik, 5330431K02Rik, 6330415B21Rik, 9630023C09Rik, A930035E12RIK, Abracl, Ackr3, Actr3, Ago1, Ankrd50, Anp32a, Anp32b, Anp32e, Apbb2, Arhgap11a, Arl6ip1, Atrx, Bach2, BC094435, Bcl11a, Bcl11b, Bclaf1,
Birc2, Bms1, Bpnt2, Bub1, Casp8ap2, Ccar1, Ccdc88a, Ccna2, Ccnd2, Ccng2, Ccni, Ccnl1, Ccp110, Cct2, Cct6a, Cdca7, Cdh2, Cdk1, Cdk2ap1, Celf2, Cemip2, Cenpe, Cenpf, Cfl1, Cited2,
Ckb, Cks2, Clic4, Cnot6, Cop1, Crmp1, Csde1, Cse1l, Ctbp1, Ctnna2, Cxcr4, Cyb5r4, D030056L22Rik, D9Ertd306e, Dact1, Dcx, Ddah2, Ddx1, Ddx39b, Ddx3x, Ddx5, Ddx6, Dek, Dennd5a, Dhx36,
Dleu2, Dnajc9, Dpysl2, Dstn, Dync1i2, Ebf1, Eef2, Efhd2, Eif2s2, Eif3a, Eif3e, Eif4g2, Eif5, Elmod1, Eno1b, Epha3, Epha4, Ephb1, Erdr1x, Ero1a, Ezh2, Ezr, Fat1, Fbxo5, Flrt2,
Foxg1, Foxp1, Foxp2, Frmd4a, Fyn, G3bp2, Gad2, Gars1, Gas2l3, Gdi2, Glcci1, Gm10268, GM19420, GM19558, GM20253, GM20309, Gm2710, Gm4076, Gm6788, Gnai2, Golm1, Gpc1, Gpi1, H1f0, H2ax,
H3f5, Haus3, Hbb-y, Hdac2, Hmgcs1, Hmgn5, Hnrnpa0, Hnrnpa2b1, Hnrnpa3, Hnrnph1, Hnrnpll, Hnrnpu, Hnrnpul1, Hsp90aa1, Hsp90ab1, Hspd1, Hycc1, Igfbp4, Ina, Ints6, Ipo7, Iqschfp, Irs1, Isl1, Ivns1abp,
Khdrbs1, Kif26a, Klf7, Klhl13, Kpna2, Kpnb1, Lamp1, Ldha, Lhx8, LOC100048552, LOC100503055, LOC548102, Lratd1, Lrch2, Lrrc58, Luc7l3, Macroh2a1, Mad2l1, Maf, Malat1, Marcks, Matr3, Mboat2, Mcm2, Mcm4,
Mcm6, Mcm7, Mdk, Meis2, Mex3a, Mex3b, Mex3c, Miat, Mir100hg, Mir124-2hg, Mir9-2hg, Mis18bp1, Mki67, Mn1, Pfn2, Msh6, Mtf2, Mtpn, Naa15, Nap1l1, Nav1, Nbea, Ncapg2, Nefl, Neurod6,
Nfib, Nipbl, Nme2, Noazfp, Nono, Npm1, Nr2f1, Nrep, Nucks1, Nucleolin, Nudt4, Odc1, Oip5os1, P4hb, Pabpc1, Paics, Pak3, Pantr1, Pbk, Pbrm1, Pcbp1, Pcbp2, Pcnp, Pdpn, Pgk1,
Plagl1, Plxna2, Ppm1g, Prc1, Prim1, Prps1, Psip1, Psmc3, Psmd14, Psmd6, Ptges3, Ptma, Ptp4a2, Ptprz1, Pum1, Qki, Rab6a, Rack1, Rad21, Rarb, Rasa1, Rbm25, Rbm5, Rbm7, Rdx,
Rgs2, Rheb, Rnaseh2b, Ro60, Rock1, Rpl10a, Rpl14, Rpl21, Rpl23, Rpl28, Rpl31-ps12, Rpl36al, Rpl36a, Rpl39, Rplp0, Rplp1, Rplp2, Rps10, Rps16-ps2, Rps26, Rps6, Rps8, Rrm2, Rtraf, Septin3, Septin5,
Septin7, Septin9, Set, Sf3b1, Sfpq, Sh3bgrl, Shb, Shtn1, Slc12a2, Smarca4, Smc3, Smc4, Snhg14, Snrpe, Acat2, Sox11, Sp1, Spag9, Spata13, Srp54a, Srsf6, Ssrp1, Strn3, Sybu, Tac1,
Taok1, Tbl1x, Tcerg1, Tcp1, Tead2, Tfdp1, Thoc2, Tipin, Tkt, Tmem123, Tmem181b-ps, Tmem47, Top1, Top2a, Tox2, Tpi1, Tpr, Trim28, Tubb2b, Tubb3, Tubb5, Ubc, Ube2c, Ubl3, Upf3b,
Usp1, Usp22, Vcp, Vim, Vstm2a, Washc5, Wdr82, Xpo1, Ybx3, Ywhae, Zbtb18, Zbtb20, Zc3h11a, Zc3h15, Zfp292, Zfp362, Zfp422, Zfp462, Zfp503, Zfp760, Zfp871, Zfp946, Zfta

Study: GSE12609
